Gene list: CPC013 A549 24H-s1452-10.0
Species: Homo sapiens
Database: Enrichr library LINCS L1000 Chem Pert
Set type: genes differentially expressed after treatment with a drug or compound
Resource: https://clue.io/

Up-regulated or higher (82):
FBXO11, KRT4, RPL18, PLXNA1, RPA1, SIKE1, SOD2, ITGB5, FRS2, RAB11FIP2, SERPINB13, OTOF, CBLL1, PLSCR2, DIMT1, PROS1, AAK1, CYP2E1, IL17RC, CAV2, B9D2, PPP2R5D, XPNPEP2, CRYGC, EFCAB11,
CLCNKB, NUSAP1, SPINK2, BMP7, ZWINT, MACF1, NQO2, BTF3P11, EDA2R, CEP76, ZNF783, STX1A, IFT122, RIMS2, NOTCH1, DDX23, SRC, CYP2A6, ABCA5, NPEPL1, GAPDH, AP1S1, SLC29A1, BAIAP2, STK10,
REEP4, HLA-DRA, IDH2, CBFA2T2, NPRL3, SSTR3, ZNHIT6, HDC, RGS5, C5, PMAIP1, RREB1, DLGAP4, FPGS, SLC3A2, RFX1, ITGA10, ABCA6, SLC38A7, DNTTIP2, HUS1, MAGOHB, ACTL7A, LHX1, L1CAM,
HMOX1, PKLR, PLXDC1, ABI2, RFPL2, ZWILCH, ZNHIT2

Down-regulated or lower (35):
- EIF4EBP1 (eukaryotic translation initiation factor 4E binding protein 1)
- FMO2 (flavin containing dimethylaniline monoxygenase 2)
- GM2A (ganglioside GM2 activator)
- HEATR1 (HEAT repeat containing 1)
- ACSBG1 (acyl-CoA synthetase bubblegum family member 1)
- LOC1720
- ASPH (aspartate beta-hydroxylase)
- REX1BD (required for excision 1-B domain containing)
- CACNA1I (calcium voltage-gated channel subunit alpha1 I)
- TP53BP2 (tumor protein p53 binding protein 2)
- MTCL1 (microtubule crosslinking factor 1)
- CHEK1 (checkpoint kinase 1)
- BRF2 (BRF2 general transcription factor IIIB subunit)
- CCDC15 (coiled-coil domain containing 15)
- DNAJB5 (DnaJ heat shock protein family (Hsp40) member B5)
- B3GALT1 (beta-1,3-galactosyltransferase 1)
- SNHG20 (small nucleolar RNA host gene 20)
- SLC35F2 (solute carrier family 35 member F2)
- ARHGAP15 (Rho GTPase activating protein 15)
- CEP85 (centrosomal protein 85)
- ADCK2 (aarF domain containing kinase 2)
- AHNAK (AHNAK nucleoprotein)
- ATP6V1D (ATPase H+ transporting V1 subunit D)
- ASS1 (argininosuccinate synthase 1)
- CRB1 (crumbs cell polarity complex component 1)
- CALM1 (calmodulin 1)
- AURKA (aurora kinase A)
- STX4 (syntaxin 4)
- CACNB1 (calcium voltage-gated channel auxiliary subunit beta 1)
- ADCY2 (adenylate cyclase 2)
- PLEKHH3 (pleckstrin homology, MyTH4 and FERM domain containing H3)
- ANGPT2 (angiopoietin 2)
- ZMIZ1 (zinc finger MIZ-type containing 1)
- CHD7 (chromodomain helicase DNA binding protein 7)
- HNRNPH2 (heterogeneous nuclear ribonucleoprotein H2)
